NT5C3A
Homo sapiens, Harmonizome dataset CM4AI KOLF21J CRISPRi Gene Perturbation Atlas

5'-nucleotidase, cytosolic IIIA. This gene encodes a member of the 5'-nucleotidase family of enzymes that catalyze the dephosphorylation of nucleoside 5'-monophosphates. The encoded protein is the type 1 isozyme of pyrimidine 5' nucleotidase and catalyzes the dephosphorylation of pyrimidine 5' monophosphates. Mutations in this gene are a cause of hemolytic anemia due to uridine 5-prime monophosphate hydrolase deficiency. Alternatively spliced transcript variants encoding multiple isoforms have been observed for this gene, and pseudogenes of this gene are located on the long arm of chromosomes 3 and 4. [provided by RefSeq, Mar 2012] (NCBI Entrez Gene Database, 51251)

Set type: gene perturbation
Association: gene-gene perturbation associations by differential expression of gene A following perturbation of gene B
Measurement: gene expression by RNA-seq

Increased expression (229):
SRGN GPR37L1 GATA5 SDR16C5 CD226 SGCG LEP WDR93 SLC10A5 ITIH3 GYS2 IKZF3 ABCB11 TMC2 LRRC70 PRDM12 PLEK2 RIMBP3C ZNF648 CEACAM20 CLNK SAG DEFB134 FGF16 GLT6D1
TMEM86B EPPIN SYTL4 LY6G5C CLCNKA TEX35 TTC36 SLX1A XCR1 PPP1R3G ASB9 GPRC5D NKPD1 TTLL8 CRX PARP10 UGT1A9 NXPH4 ASPDH C5orf52 RXFP2 MAP1LC3C SCG2 MAP3K7CL PARP3
HTR6 CLEC12A TNFRSF13B NAPSA MYBPHL SLFN14 GPR75 TMPRSS11A LTBP2 CAPNS2 RRAD IL1R2 C1orf141 PCDH8 PLB1 UTS2 BSX CLDN22 C1QL4 ARHGEF38 FLI1 CYP3A4 CIMIP2B MUSK CD79A
AADACL4 CHRD IL5RA TMPRSS11F SLC7A4 UFSP1 MOBP LOC124903233 CCNI2 LYPD5 PSG3 LOC124903372 GPR68 GREP1 SIGLEC15 TG H3-7 ITGB7 TEX46 KLK3 DEFB131B ATP5MGL CATIP ALDH3A1 LY6G6D
HLA-G ITGAX CRTAM SPMIP10 MZB1 GCNT3 GNG14 GOLGA8J SLC36A2 FKBP1C CLEC18B ADAM12 LAMB4 CASQ1 PNMA6F KCNA5 KLHDC1 C4orf54 SLC22A24 STMND1 EBF3 ZNF132 GBP4 CNTF CES4A
SEPTIN14 ZNF541 TESPA1 HBG2 APOH TBC1D26 PTGDR MAPK11 OR13A1 RUFY4 VN1R5 FCN3 CCER2 KLHL6 C11orf96 STING1 VWA7 LMOD2 NUPR1 NPBWR1 MAB21L1 SPATA46 GRIN3A KCNF1 TPSB2
CLRN1 CCN5 ADAMDEC1 GK3 IL21R WFDC6 MARCHF9 ASIC1 HFE KCNE5 CHCT1 VWC2L CLCN1 IL2RB SLC26A3 PCDHA13 CRYL1 ZNF445 NDUFA3 NMT1 C1orf202 IQCJ HIF3A PTGIS CBX2
CENPE PLEKHG4 DUSP28 PLCL1 CRHR2 MFSD8 CARMIL2 CEP164 B3GALT5 CRYBG2 GLTP CLIP3 CORO1C SETDB1 DYNLL2 NDE1 PECR LOXL1 MROH5 ASIC4 TRIP12 SNRNP27 FAM169A PRTN3 ANAPC10
HRH2 WDR83OS MMP12 ADCY4 REP15 SPATA16 ZNF433 ADPGK DYNLL1 PIP4K2A GALNT2 MOB2 ZMIZ2 ALDH1L2 OFD1 TNFAIP8L2-SCNM1 JPH4 HLA-E REEP5 EIF1AX ZNF589 SFXN4 OLA1 TOR1AIP2 EVA1A
MIB2 VILL SMARCAL1 TMEM216

Decreased expression (109):
ITPRID1 TRPV6 SPX SLC22A6 ST8SIA4 MADCAM1 KIF19 CHRDL2 CACNA2D4 POTEJ FADS6 IFI16 TNFSF13 CIITA TRPC7 APOBEC3G CRACR2A SCIMP TFPI ACOT1 HBA2 LOC122526780 KLHL35 COL19A1 SYNPO2L
TMIGD2 SMPD3 IGFBP5 AQP3 CCDC152 RIN2 TMEM74B CTSF FAM209B RNF113B ELMOD1 C4orf33 TSLIG3C PSD CCDC88A MYBPC2 MBNL1 DIABLO PARP16 C3orf49 ARL9 USP35 HSH2D SMOC1 PATL2
FZD4 MGME1 LIMS2 PCDHB3 ARHGAP33 STYXL1 LRFN4 SLC7A14 ECSIT EXOG PLEKHO2 NRXN2 NTS CENPK ZNF714 ERO1B SCYL1 RAB11FIP1 TEKT3 SFRP1 MEF2C MPV17 VWA5A HEMK1 POU5F1B
SCD5 ZBTB17 SULT1C4 IQSEC3 NME5 ABCC2 WNT5A SNAP25 HS3ST2 UTP6 CCDC196 FLT3LG TMC3 COL9A3 RNF114 NAA40 DNAJC4 YME1L1 SETD9 NT5C3A TSEN54 THY1 SNURF PSMB7 EPM2A
MALRD1 XPO5 TRAM1 CYP2C8 TMX1 RFK CDT1 PTCD2 STBD1
